# CPC004 VCAP 6H-triciribine-10.0

Organism: Homo sapiens
Source: Enrichr library LINCS L1000 Chem Pert
Set type: genes differentially expressed after treatment with a drug or compound
Resource: https://clue.io/

Up-regulated or higher (31):
- AKR1C3 (aldo-keto reductase family 1 member C3)
- DPF2 (double PHD fingers 2)
- RRP8 (ribosomal RNA processing 8)
- ZNF79 (zinc finger protein 79)
- IL16 (interleukin 16)
- CAPN10 (calpain 10)
- ITGA7 (integrin subunit alpha 7)
- ZNHIT2 (zinc finger HIT-type containing 2)
- ATP2B1 (ATPase plasma membrane Ca2+ transporting 1)
- ACTB (actin beta)
- IL6ST (interleukin 6 cytokine family signal transducer)
- STX1A (syntaxin 1A)
- ZNHIT6 (zinc finger HIT-type containing 6)
- ALG8 (ALG8 alpha-1,3-glucosyltransferase)
- C5 (complement C5)
- RHOV (ras homolog family member V)
- CDHR1 (cadherin related family member 1)
- MNAT1 (MNAT1 component of CDK activating kinase)
- CCL18 (C-C motif chemokine ligand 18)
- JUN (Jun proto-oncogene, AP-1 transcription factor subunit)
- ASPN (asporin)
- GRID2 (glutamate ionotropic receptor delta type subunit 2)
- ZNF783 (zinc finger protein 783)
- FPGS (folylpolyglutamate synthase)
- PPARG (peroxisome proliferator activated receptor gamma)
- RBM15B (RNA binding motif protein 15B)
- IFNA2 (interferon alpha 2)
- ADH5 (alcohol dehydrogenase 5 (class III), chi polypeptide)
- HDGFL3 (HDGF like 3)
- CHRNA9 (cholinergic receptor nicotinic alpha 9 subunit)
- CD33 (CD33 molecule)

Down-regulated or lower (35):
ANAPC5 APOA1 APOOL ARHGAP19 ARHGAP28 ASPH ATP8B2 ATXN2L BICD2 BNIP3 CAD CEP290 CEP85 CTNNA1 CYLD EED HSPG2 IFNA14 ITIH4 KIAA0509 KLHL21 MAP1LC3B MAPK13 NPR1 NR2E3
NR3C2 OR10J1 PVALB PVR RGS10 RPAIN SATB1 TBX10 UTP25 ZNF862
